LJP007 PC3 24H-tanespimycin-10
Homo sapiens, Enrichr library LINCS L1000 Chem Pert

Set type: genes differentially expressed after treatment with a drug or compound
Resource: https://clue.io/

Up-regulated or higher (57):
AGR2 GPR137B SLC7A11 FOXJ3 NNMT ADO NCALD NEBL TSPAN13 ANOS1 STC2 HSPA6 P4HA2 TMPRSS4 IGF2BP2 S100A2 SERPINA3 MLLT11 CD14 EFEMP1 MT1E SGK1 SARAF HSPB1 ENC1
SERPINA1 EGR1 TRIM29 ADCY9 KLK6 MRPS30 MSMO1 PAN2 HSPA1A PTPRN2 ALCAM FOXC1 LGR5 EGR2 SYT1 BASP1 RCN1 FAM171A1 CSRP1 GCNT1 KRT18 GBP1 SH3BP4 NUDT4 SIK1
CX3CR1 DNAJB1 KRT7 PTGER4 MT1F CKS2 HSPA8

Down-regulated or lower (75):
TRD, NRIP1, RGS5, CPM, SERPINE2, IL1B, ZFP36L1, ADIPOQ, H1-2, AKR1B10, ESR1, PBX1, ACAT2, ECM1, IFIT1, NREP, TRIB2, PCOLCE2, MCM3, S100A7, PTGS1, MYBL2, NID1, EMX2, VEGFA,
KRT1, ALDH1A2, SOX9, CALML5, VDAC1, IMPA2, MCM6, CCNE2, CALML3, TMEM158, JCHAIN, RCAN2, HOPX, CHAC1, MAN1A1, ENPEP, GPX3, FABP4, AP1S2, PSPH, PCK1, GEM, GSTA4, GNG12, PLCB3,
A2M, CTBP2, PLN, KANK2, POLE2, RFTN1, CD36, H2BC8, IGFBP3, SLC6A8, SERPINB4, MMD, SCD, COL15A1, FABP5, GATM, IER3, CEP15, ISG15, ENO1, NOL3, PRKAR2B, BNIP3, IGL, CST7
